Organism: Homo sapiens
Source: Enrichr library LINCS L1000 Ligand Perturbations
Set type: genes differentially expressed after treatment with a ligand
Resource: https://clue.io/

Up-regulated or higher (159):
SCNN1A, SEL1L3, DKK1, ARL4C, ZFP36, LRIG1, STK17A, SDC4, TLR4, DUSP2, SH2B3, MAFF, PAICS, PHLDA1, CCN1, EMP1, USP6NL, FOSB, NR4A1, NPTX1, SLC43A3, NR4A2, MGLL, RGCC, KLF4,
ABHD2, CREM, SPRY2, PLK3, JUN, MGP, MYC, GPX3, CHI3L1, DDX10, EGR1, GOLT1B, IER3, DUSP6, MCL1, EPHB2, IPO13, DYRK3, HLA-DQA1, BTG2, S100A2, NUP85, PCNA, RPA3, IER2,
IPO7, SGK1, JUNB, ELL2, EREG, HOMER2, TNFRSF12A, FOS, PTGS2, AMD1, GEM, UAP1, SDC2, RRM2, SLC20A1, KLF10, LGR5, PEX11A, BTG3, SERPINE1, RGS1, SPRY4, ADAMTS1, VDAC1, RHOB,
GATM, IGFBP7, SOX9, CCL4, TNFRSF10B, PPIF, STC1, CFLAR, GABPB1, CDC25A, RRS1, IL11, GGH, PLAUR, COL1A2, ENC1, DUSP5, CCND1, HOXB2, F2RL1, KLF2, PNP, PDGFA, AKAP12, EGR3,
ATF3, HBEGF, PPP1R15A, MIR22HG, CD44, CD69, TRIB1, CD9, NR4A3, PDE4B, GINS2, GLIPR1, PLAT, TNC, DUSP4, MT1HL1, FOSL1, DLC1, TFPI2, BHLHE40, TRAPPC4, RBBP8, PTS, ID3, BZW1,
AREG, CDKN1A, RHOBTB3, LMNA, NEDD9, CHEK1, HSPH1, B3GNT2, EPHA2, EGFR, PMAIP1, YRDC, PLAU, HOPX, SIK1, DUSP1, F3, MT1E, LIF, DUSP14, KLF6, STX1A, PHLDA2, SLC2A3, EGR2,
DHRS2, DSG2, KCTD5, MMP12, TGFA, CFI, TBX2, NIP7, SRPRA

Down-regulated or lower (165):
ABCC4, ACAA1, ACLY, ADAM10, AEBP1, ALDH1A2, ANK3, ANXA4, ASAH1, ASS1, B4GALT1, BAMBI, BEX1, BTN3A2, CCNG2, CD1D, CD24, CDC42, CDKN1B, CDKN1C, CEACAM7, CFDP1, CHAC1, COL11A1, COL1A1,
COL4A5, CRABP1, CSRP2, CTSZ, CXADR, CXCL12, DBN1, DCN, DCT, DCTD, DDIT4, DEPTOR, DHCR7, DHRS7, DNAJC7, DPYSL3, DSP, EPHX2, F12, FBLN1, FXYD3, FYB1, GABRP, GALNT7, GATA3,
GLS, GOLM1, GSDMB, GSTP1, H2AC6, H2BC5, HACD2, HCLS1, HLA-DQA1, HNRNPH2, IGKV4-1, IRS2, KBTBD11, KIAA0753, KPNB1, KRT19, KRT7, LAMP5, LBH, LGR4, LPIN1, LRRC15, LUM, LY6E, LYN,
MAGED1, MAN2A1, MAOB, MAP7, MDK, MEST, MFAP2, MFAP5, MKNK2, MMP11, MMP7, MTMR4, MTSS1, MUC1, NBPF10, NDUFV1, NEAT1, NEFH, NFKBIA, NREP, NUPR1, OAT, OGN, OSR2, PBX1,
PBXIP1, PDCD4, PDLIM1, PDLIM2, PEG3, PIK3IP1, PIK3R1, PLAC8, PLEKHA5, PLXNC1, PODXL, POLG2, POU2AF1, PPM1H, PRKAR2B, PRR7, PSMD4, PSPH, PTK7, PTP4A3, PTPN13, PTPRK, PYCARD, QKI, QPRT,
RAB29, RAD23B, RBMS1, RFTN1, RFX5, RGS2, RIPOR2, RMND5A, ROBO1, RUNX1T1, S100A8, SCD, SCGB2A2, SCUBE2, SELL, SFRP4, SH3BGRL, SLC35E2B, SLC6A8, SOX4, SPINT2, SPON2, STK26, SULT1A1, SUPV3L1,
SYCP2, TMSB15A, TNIP1, TNNT1, TPD52L1, TPP1, TUSC3, TXNIP, UBQLN2, VAT1, VCAN, VLDLR, VPS13C, WDTC1, XPNPEP1

Gene list: EGF-HS578T
